Cycle-Dependent Variations Cohorts Bivalent GSE55502 1
Homo sapiens, Enrichr library RNAseq Automatic GEO Signatures Human

Study: GSE55502
Set type: genes differentially expressed between conditions of a GEO RNA-seq study

Up-regulated or higher (250):
AASS, ABHD12B, ABTB3, AC027612.4, AC114812.9, ACTL6B, ACTL8, ADAMTS8, ADCY2, ADCYAP1R1, ADGRG2, AF165138.7, AHSP, AIF1, AL078584.1, ANKRD34B, ANOS1, ARC, ASS1, ATCAY, B3GALT5, BCL11A, BRINP1, C11orf86, C1orf94,
C1QTNF3-AMACR, CA7, CACNG7, CAMKV, CARD11, CCDC172, CCDC92B, CD48, CD79B, CD9, CEMP1, CFAP95, CHRM2, CHRNA9, CHST1, CHST4, CKMT1A, CKMT1B, CMKLR1, CNMD, COL5A3, COMT, CORO1A, CPLX3, CPNE9,
CRABP1, CRIPTO, CRIPTO3, CRYBB1, CRYGEP, CUZD1, CXCL5, DAB1, DAZL, DHFRP1, DHX58, DIRAS1, DPP4, DPPA4, DPYSL3, DUSP16, ECSCR, EMX1, ENTREP1, EPHA8, ERVW-1, ETS1, FEZ1, FEZF1, FGD5,
FGF19, FLT1, FNDC7, FOXD3, FOXI2, FXYD1, GABRA5, GABRB3, GABRD, GAL, GCK, GDF3, GFPT2, GLB1L3, GNA14, GNG4, GOLGA6A, GOLGA6D, GPM6B, GPR176, GPR50, GRID2, GRM3, GUCY2EP, HCLS1,
HCN1, HES3, HLA-DPB2, HLA-F, HMX2, HPCAL4, HS3ST2, HTR3A, HTR7, IDO1, IFITM1, IFITM4P, IGSF21, IL34, ITGA6, ITPR2, JAKMIP1, JPH4, KCNA1, KDR, KIAA0040, KLK1, KLK13, KLKB1, LAMC3,
LARGE2, LCK, LDB2, LHFPL4, LRRC2, MAT1A, MEGF10, MFSD2A, MGAT4C, MICE, MKX, MMP17, MRAP2, MT1G, MT1H, MTARC2, MYC, NANOG, NANOGP1, NANOGP8, NFE2L3, NIBAN1, NLRC5, NPTX1, NRIP3,
NT5E, NTM, OLFM1, OTX2, P2RX5, P2RY1, PALM3, PAPSS2, PDCD1, PDE6G, PDYN, PDZD4, PF4, PHC1, PHC1P1, PIM2, PIPOX, PKLR, PLA2G4C, PLP1, PMAIP1, POLR3G, POU5F1, PPP1R1B, PPP2R2B,
PRDM14, PROKR2, PRUNE2, PSMB8, PYCARD, PYDC1, RARRES2, RASGRP2, RBM46, RELL2, RGS7, RHOH, RIMS4, RIT2, ROR1, RORB, RP11-277E18.2, RP11-640N20.6, RP5-850E9.3, RPL7P20, RUNDC3A, SCG3, SCRT2, SEMG1, SEPHS1,
SEPTIN4, SFRP1, SHISA3, SIT1, SLA, SLC16A12, SLC24A2, SLC30A3, SLC38A4, SLC5A2, SLITRK1, SORBS2, SPIB, SPRY4, STMN2, STMN3, SYP, SYT4, TACR3, TAFA4, TENT5B, TERF1, THBS2, THY1, TM4SF18,
TMEM132B, TMEM132D, TMEM151B, TMEM26, TNFRSF11A, TNFRSF8, TNN, TRBC2, TRIM22, TRPC5, TTC9, TUBA4A, TUBB3, UAP1L1, UCMA, ULK4P1, UNC13A, USP44, VASH2, VAT1L, VSNL1, WSCD2, ZDHHC22, ZNF385D, ZNF488

Down-regulated or lower (250):
TSHZ2, TCF21, CRYGN, SEMA3C, ATOH8, ZNF704, HS6ST2, SPX, MDK, NELL1, FLNC, DLX3, HSPD1P6, ACKR3, ANKRD1, HOXD4, EPOP, SULF2, TNFRSF19, ANXA9, FGF10, BMF, YAF2, KCNJ13, PAX8,
PHC2, HOXD3, BOC, GFRA1, RP11-500M8.7, CLDN4, MEIS2, CACNG6, TKTL1, SPSB4, DHRS3, PDE1C, DLC1, DLX5, HOXB7, GATA3, TFPI, KRT8, ROR2, ISX, HOXB1, OLFML1, HGSNAT, STRA6, ENO3,
IER5L, GATA6, SLC5A3, FLRT3, KRT19, AHNAK, HOXC4, DLX6, ZNF503, HOXC5, PCDH10, ZEB2, HOXB2, RNF207, SKAP1, GATA5, COL22A1, IRX3, PDGFRA, FNDC5, LRRIQ1, RARB, GPC6, NRP1, MYO7A,
MATCAP2, SEZ6L, SEMA6D, ADGRG6, NOG, DOCK9, CRYL1, MYCT1, PLXNA2, LINC01556, CRABP2, NPPB, DLK1, OSR1, NBPF8, AP000344.4, TSPAN18, SLC44A3, GLRB, TACSTD2, CNR1, HOXA3, PAX2, WDR86, AL034550.1,
COL2A1, APBA1, ERBB4, BAHCC1, TSHZ1, IFI16, MXRA8, METTL24, WNT9B, ZDHHC8BP, CCDC92, SMTNL2, BASP1P1, FZD4, MECOM, RBM20, ID1, AC009336.19, PAX3, CD22, SCUBE3, PRTG, ARL4C, HOXD1, ERRFI1,
SMOC1, SLC40A1, SLC8A3, ARHGAP10, FGF9, EFNB2, LIMCH1, RP11-834C11.7, HOXB5, SLITRK6, CLDN2, METRN, TMEM88, SMAD6, HOXB3, HOXA1, EPHB3, CA4, HBE1, FAM89A, TCIM, CYP26A1, TFAP2A, WLS, DPYSL5,
CCR1, ADGRG1, NR2F2, ALDH3B2, PTH1R, BNC1, RBP1, MEIS1, TPD52L1, ADAM28, SOSTDC1, CFI, GABRB2, ID4, TMPRSS13, OR7E13P, NNMT, SLC30A4, NAALAD2, PCDH7, NRIP1, FOXA1, TMEM72, CPE, NTRK2,
HOXA2, ADCY10, PLPP4, PAMR1, ARHGAP24, TNRC18, CYP26B1, RP11-187C18.3, GUCY1A1, MEOX1, CADM1, LRP2, SEMA3B, LIX1, ITGA8, PTGR3, SMAGP, GREB1L, SKAP2, FOXC1, CDH5, MAN1A1, HOXB4, TRH, HOXA5,
KANK4, WFIKKN1, COMMD3-BMI1, MYOF, BDKRB2, INS-IGF2, SKIDA1, KIFAP3, IGFBP3, PKP2, PAPPA, IGF2, ZNF703, CDH6, SERPING1, GPR162, SAMD11, RTL1, HHAT, ADAMTSL4, GATA2, POU3F2, LRRN4, RGN, SYTL5,
PRICKLE2, MITF, SEMA3E, BBS5, CDH12, LAMB1, TMPRSS4, RBBP8NL, FBLN7, DAB2, BMPER, IGFN1, GHR, HAPLN1, DMD, FOLR1, HOXA4, SOST, ADAMTS9, DACH1, PDGFC, SMPD1, FN1, ZFHX3, ELF3
